Set: BAG2
Species: Homo sapiens
Database: Harmonizome dataset LINCS L1000 CMAP CRISPR Knockout Consensus Signatures
Description: BCL2-associated athanogene 2. BAG proteins compete with Hip for binding to the Hsc70/Hsp70 ATPase domain and promote substrate release. All the BAG proteins have an approximately 45-amino acid BAG domain near the C terminus but differ markedly in their N-terminal regions. The predicted BAG2 protein contains 211 amino acids. The BAG domains of BAG1, BAG2, and BAG3 interact specifically with the Hsc70 ATPase domain in vitro and in mammalian cells. All 3 proteins bind with high affinity to the ATPase domain of Hsc70 and inhibit its chaperone activity in a Hip-repressible manner. [provided by RefSeq, Jul 2008] (NCBI Entrez Gene Database, 9532)
Link: https://ncbi.nlm.nih.gov/gene/9532
Set type: gene perturbation
Association: gene-gene associations by differential expression of gene A following perturbation of gene B
Measurement: gene expression by L1000 assay

Increased expression (250):
MAP7, IPO13, RPS4Y1, PLAAT3, ADO, P3H2, TIMM22, HOXC6, PTPRE, LSM5, TFF3, SLC3A1, NID2, PTP4A2, CTBP2, COMP, ATP8B1, EIF5A, SPINK1, IMPA2, CALCA, DDAH1, TXLNA, AMIGO2, LGR4,
COL4A3, CASP2, ZNF160, SFRP4, CEACAM5, ZNF721, TFF1, MYBL1, SHB, LMNB2, FBP1, LYN, HAUS2, CGA, NTS, FA2H, WASHC4, CYP2B6, CRIP1, CRLF1, FBN2, KDM5D, OLFM1, H2AZ2, BCAT2,
SFPQ, LGALS4, IRX5, NOTCH2NLA, ZBTB20, NPTX2, SLC47A1, ABCC3, SLC17A3, CNPY3, GUSB, FBXW12, VNN1, LRP8, DDX21, ESR1, NDRG1, HELLS, TTC39A, LEFTY1, IGFBP6, SPINK4, PRR11, COL10A1, DTX4,
HIP1, TFF2, GATA6, CD1E, ASRGL1, ARTN, ADGRG6, ACAT2, SLC35D1, DKFZP586I1420, PXDN, LPCAT1, USH1C, ANXA10, GAL, MAP3K5, MBL2, LARS1, KIAA0930, STK39, PDIA4, KCNJ15, PKP2, KRT8, GRAMD4,
AGR2, AKR7A3, MAPT, INSR, MUC2, EIF1AY, ALDH2, TMBIM6, HS3ST1, EZR, EFHD2, GLA, S100A4, SGK1, DDX3Y, SPATA20, MUC4, FADS1, MBOAT7, SPINK2, KCNK12, CYBA, TUBGCP3, RETREG1, NVL,
TMBIM4, CDCA4, TPSAB1, VPREB3, PAPSS2, BPIFA1, CACNA2D2, AXL, SEPTIN10, DPYSL2, SYNJ2, MTCL1, TMEM63A, ZNF611, CCP110, ISYNA1, LRP2, TBXAS1, DUOX2, PHACTR2, PDZD8, RABEP2, FUT8, TERF1, SIVA1,
CD320, BLNK, MMP15, PLLP, DACT1, KCNE4, ARHGAP22, SPINT2, SLC38A1, TST, KIAA0319L, PTPRD, MOCOS, DNMT1, CIT, CASP6, MSANTD2, RAP1GAP2, BUB3, SHMT1, CD1B, NPIPB3, DHFR, NEFH, LITAF,
ELAC2, HNRNPA3, LUC7L3, STS, SKIC2, VWA1, DPP4, HNRNPL, CA9, IPO9, PLOD2, CPM, GGTLC1, DPY19L1, UGT2B15, BAD, TRA2A, FST, EEF1D, SNRPE, CALCB, CBX5, SPRY2, ADCY1, HYI,
RAB20, NUP107, CPB1, SPATA7, GTSE1, LPAR1, TARDBP, HOXB6, RNH1, FBXO11, HBS1L, PYGL, DIP2A, MYBPC2, GUCY2C, BCL2, HK2, HOXA5, GALNT6, CDH11, SLC20A1, HDAC1, CHEK2, APOC1, HNRNPA1,
MOAP1, CYP26A1, TG, FAM149A, NRXN2, CCDC68, CLN8, SPRY4, RNF128, PTPN13, KCNS3, HNRNPA2B1, KIF1A, RAD21, VAMP1, HYOU1, CEBPA, CSNK1E, CYP39A1, RGS5, WSB1, GTPBP8, RAB25, GAL3ST1, FAIM

Decreased expression (249):
S100A9, MAGEA3, IFI27, XIC, TUBB2A, KRT14, HSPB1, LTF, S100A8, CXCL10, XPO7, GNAS, ATF3, RNF167, KRT5, IFI44L, IFI44, KRT15, CXCL13, MAGEA12, GPNMB, IFIT1, H2AC6, SERPINB2, S100A7,
CD59, DSP, LAMP3, RCAN1, S100A14, DRC9, DEFB1, PLCB1, BAMBI, TSC22D1, KRT17, CYP1A1, TSPAN7, ARHGEF3, GRB7, GPM6B, LYPD3, NFATC3, FXYD3, TM4SF1, C1QA, QPRT, TMOD1, SLPI, BTN3A3,
GEM, ATXN1, CLCA2, DAXX, FGF13, WIPI1, CXCL11, MAGEA1, ISG15, AREG, SLC4A1, FABP4, GPR171, RSAD2, JCHAIN, PALLD, PDLIM2, SFRP1, ZBED2, BAG2, MXRA7, RRAGD, KLF9, OXTR, HSPA1A,
GABARAPL2, PON2, STOM, CX3CL1, HK1, BTN3A2, PRAME, TAC1, SERPINB8, ARL4A, TRIM29, C1S, UBE2E3, CFB, USP18, ENTPD1, MX1, GIMAP4, MARCKS, IL1RN, BTG3, LYPD1, AKAP12, CSRP3, BCL2A1,
PI3, PFN2, C5AR1, IVNS1ABP, PEA15, MS4A4A, RGS1, VSIG4, GGH, HTRA2, ID4, RASGRP1, ZIC1, LYST, SPRR1B, HLA-DRB1, EMP1, ALOX5AP, KRT6A, EDNRB, GIMAP6, STAB1, FOSB, GARS1, EREG,
IFIH1, PLTP, ALAS2, EGR1, SNAI2, ADAMTS5, SOX9, CHN1, EGFL6, ATF7IP, INPP4B, LPIN1, IFI35, MLF1, CEACAM1, RELB, MUC16, NBAS, AMDHD2, EGR3, WDR26, CST7, LAPTM4B, RPS5, SST,
IL1B, CRABP2, ASS1, S100A2, IFI30, AKAP8L, CCL4, CYBRD1, MSMO1, SGCE, KIFAP3, IL2RB, H1-2, PTGS2, KRT6B, GSTA4, RNF144A, GABRP, SLC5A6, S100P, PNRC1, MEIS1, RBKS, KLK5, SARS1,
NCALD, KRT16, RANBP9, ABAT, DEPP1, SPARCL1, AQP3, VAMP5, LRRN3, TAPBP, TUBB2B, SIAH2, FKBP11, FOSL2, CD36, CAST, ATP6V1C1, CP, ADH1B, PCK1, H2BC12, EMC3, RAB9A, ABHD4, RGS2,
HERC6, LMCD1, G6PD, DPH5, PER1, RGCC, PITX3, MPP1, LCP1, ITGAL, CETN2, NAB1, SELL, PHLDA1, KYNU, HACD1, EPAS1, NRN1, RTN2, LRRC17, ITK, IL2RA, FBXL12, SORT1, NUDT9,
SPCS1, CSNK2B, CLDN8, IRF6, IDS, MCL1, DST, TMEM100, SMYD2, GTF3C3, CD69, PSMD3, ATOX1, ADAMTS1, PIP5K1A, HSPH1, KLHL24, PSMB9, HOMER1, RDX, AMZ2, CCL5, ID3, GBP1
